Gene set: estradiol 5757 mouse GSE2195 sample 3625
Species: Mus musculus
Database: Enrichr library Drug Perturbations from GEO
Study: GSE2195
Set type: genes differentially expressed after treatment with a drug or compound
Resource: http://www.ncbi.nlm.nih.gov/geo/

Up-regulated or higher (363):
A2m, Abca1, Abcc3, Acss1, Actn4, Adh1, Ahcyl1, AI506816, Akirin2, Akr1a1, Alcam, Aldoa, Alox12e, Alox15, Alpl, Angptl2, Anxa1, Anxa11, Aoc1, Ap3d1, Apoe, App, Arf1, Arfgap2, Arfgef1,
Arg1, Arpc2, Arpc3, Atp1a1, Atp1b3, Atp5c1-ps, Atp6v0b, Atp6v0c, Atp6v0e, Atp6v1a, Atp6v1b2, B2m, Bbln, Bcat1, Bhlhe40, Brk1, Brox, Bsg, Btg1, C1qa, C1qc, C1qtnf3, C3, Ca12, Ca2,
Capn5, Capns1, Ccnl2, Cd14, Cd24a, Cd47, Cd9, Cdc42se1, Cdcp1, Cdo1, Ceacam1, Cebpb, Cebpd, Cfh, Cfhr1, Cfi, Chchd10, Chd4, Clca1, Cldn4, Cldn7, Clk1, Clptm1, Clu, Cndp2,
Cnot1, Cnpy2, Cog6, Col6a1, Col6a2, Col7a1, Cox7a2l, Cp, Cpe, Cpt1a, Csde1, Csnk1a1, Cstb, Ctdsp2, Ctsa, Ctsb, Ctsd, Ctsf, Ctsh, Ctsl, Ctss, Cxcl14, Cyb5r4, Cyba, Cyfip1,
Dazap2, Dcn, Ddb1, Ddr1, Ddx5, Dio2, Dlx5, Dnaaf10, Dsp, Dstn, Dync1h1, Dynlt1a, Eef2, Efnb2, Lbp, Ehmt2, Eif4a2, Elf3, Eln, Elovl5, Eno1b, Epb41l4aos, Ephx1, Esd, Ets2,
Ezr, F11r, F3, Fam20c, Fam3d, Fasn, Fcgbp, Foxo3, Ftl1-ps2, Fxyd3, G6pdx, Gaa, Gabarapl1, Gadd45a, Gas1, Gas5, Gja1, Gjb2, Glmp, Gm11353, GM20341, Gm6570, Gng12, Gng5, Golm1,
Gpi1, Grb7, Grn, Gsk3a, Gsto1, Gtf2f2, Gsr, H2-D1, H2-K1, H2-K2, H2-Q7, H6pd, Hgfac, Hk1, Hsd17b11, Ier3, Ifitm3, Igf2bp2, Igfbp6, Irag1, Itgav, Itm2b, Bri3, Jtb, Jund,
Kcnk1, Kdm3a, Klf4, Krt19, Krt7, Krt8, Lamb3, Lamc2, Lamp1, Lamp2, Laptm4a, Lcn2, Ldha, Lemd2, Lgals3, Lgals3bp, Llgl2, Lmo4, Lpp, Lrg1, Lrp1, Ltf, Ly6a, Ly6e, Lyz2,
Map1lc3b, Mbnl1, Med24, Mef2d, Mela, Mfge8, Mknk2, Mmp11, Mmp14, Mmp7, Msx1, Mt1, Mt2, Muc1, Mxd4, Myadm, Myb, Myh14, Napsa, Nckap1, Ndufs2, Nfkbia, Nisch, Npc2, Npm1,
Nrtn, Nsa2, Nucb1, Numa1, Ogn, Osmr, Padi1, Padi2, Pdha1, Pglyrp1, Pigr, Pla2g12a, Plac8, Plat, Plec, Plekhb2, Plet1, Plin2, Pnpla2, Ppp1cb, Pptc7, Prkab1, Prkcsh, Prmt2ip, Prnp,
Prom1, Prr13, Prxl2a, Psma3, Psma6, Psmc6, Psmd3, Ptbp3, Ptp4a1, Ptprr, Rabac1, Rac1, Ralbp1, Reep5, Rela, Rere, Rev3l, Rhoq, Rin2, Rmnd5a, Rnase4, Rnaset2a, Rnf10, Rnf149, Rnf181,
Rnf38, Rpl10, Rpl18, Rpl19, Rpl27a-ps4, Rpl5, Rps10, Rps15a, Rps19, Rps26, Rps27rt, Rps7, Rsrp1, Rtn4, S100a11, Sat1, Scd2, Sdhd, Sec11a, Sec61a1, Serinc3, Serp1, Serping1, Sfrp4, Spp1,
Shisa5, Shroom3, Sidt2, Slc12a2, Slc39a4, Slc3a2, Slc44a1, Slc44a4, Slmap, Smad4, Smpdl3a, Sox4, Sparcl1, Spint1, Sprr1a, Sprr2a1, Sprr2b, Sprr2d, Sprr2e, Sprr2f, Sprr2g, Sprr2i, Sprr2j-ps, Sqstm1, Sun2,
Tacstd2, Tagln, Tcf4, Tcn2, Tfcp2l1, Tgif1, Timm23, Timp3, Tmed4, Tmed7, Tmem176a, Tmem176b, Tmod3, Tmprss2, Tmsb10, Tmsb4x, Tnxb, Tomm7, Trim25, Trp53inp2, Txnip, Ubb, Ube2r2, Ugdh, Ugt1a10,
Uqcrc2, Uqcrh, Vamp8, Vmp1, Vps4b, Wbp1l, Wdr1, Wfdc2, Wls, Ybx1, Ypel3, Zfand5, Zfp36l1

Down-regulated or lower (237):
Gnas, Hsp90b1, Gm11847, Snrpd2, Cavin3, Pcolce, Serpinh1, Pold2, H2az2, Rps11, Bpifb1, Tle5, Calm1, Rarres2, Rpl34, Hmgn2-ps1, Snrpb, Hoxa11, Ssr3, Actg2, Rps18-ps6, Ubc, Gps1, Cdkn2c, Sfrp2,
Rpa1, Lgals1, Prkaca, Trim28, Dscaml1, Snrpg, Hspd1, Marcks, Kif22, Fmo1, Tgfbi, H3f3b, Ect2, Ckb, Ccnd3, Rpsa-ps10, Tcf19, Pomp, Wbp1, Ckap2, Sdhb, Snx3, Txn1, Rps23, Acta2,
Rpl41, Mcm7, Tpm1, H2ax, Anln, Hint1, Rhoj, Col15a1, Maged1, Slc25a4, Sparc, Impdh2, Rps16-ps2, Lmnb1, Stmn1, Cdk2ap1, Hnrnpa2b1, Tuba1c, Selenoh, Rbbp7, Tubb6, Cav1, Cyc1, Eng, Atp5mj,
Hoxd11, Btf3, Ccnb2, Timm13, Uba2, Qdpr, Lmna, Apcdd1, Rbp1, Anxa5, Ptms, Acta1, Tpt1, Gdf10, Manf, Kif20a, Aco2, Smc4, Hadh, Pcna, Emp3, Papss1, Col1a1, Clec11a, Rplp1,
Banf1, Cdk1, Nt5dc2, Fto, Fscn1, Rps3a1, Plk4, Cox7a2, Ddx39b, Calm2, Snd1, Anp32e, Myh11, Fkbp1a, Rpl13a, Crtap, Cdh5, Armcx2, Mdk, Rps24, Rps27a, Morf4l1, Rnf26, Psat1, Penk,
Cnn1, Calm3, Prc1, Rsu1, Calb1, Maged2, Aurkb, H2az1, Cdc20, Creb3l1, Cdkn2d, Ccna2, S100a6, Gstp1, H1f0, Rraga, S100a10, Rpl37a, Tubb5, Top2a, Tmpo, Ptov1, Cks1b, Racgap1, Cd63,
Calu, Fbl, Ndufb8, Rpl13, Cks2, Cd34, Ube2s, Tuba1a, Col18a1, Tpst1, Pknox1, Sar1a, H19, Tuba1b, Aamp, Islr, Emp1, Col5a1, Rpl28, Twist2, Rps6, Hoxd9, Anapc5, Tmed9, Atp5f1c,
Cox6a1, Wdr6, Nde1, Ifi27, Rpl3, Anp32b, Dynll1, Hsp90ab1, Atp5mk, Ly6c1, Emd, Nfic, Prdx4, Fstl1, Rps2, Dek, H2ac6, Rps3, Fkbp9, Ppia, Prrx2, Gpc3, Pkm, Hsp90aa1, Rpl7a,
Atp5if1, Hdc, Hbb-b1, Actb, Arf5, Gm4983, Ndp, Rplp0, Igfbp3, Srm, Kdelr3, Cfl1, Arl2bp, Cd99, Anapc11, Gnb2, Mcm5, Hmgn1, Actc1, Ptma, Tubb3, H1f10, Sod3, Rpl22l1, Vkorc1,
Eef1a1, Ltbp4, Ndufc1, Morf4l2, Rpl37, Srsf2, Mylk, Pimreg, Igfbp4, Ran, Rad21, Elob
